# AZD-5438

Organism: Homo sapiens
Source: Enrichr library LINCS L1000 Chem Pert Consensus Sigs
Set type: genes differentially expressed after treatment with a drug or compound
Resource: https://maayanlab.cloud/sigcom-lincs/#/Download

Up-regulated or higher (244):
ABLIM1, ACKR3, ACOT7, ACOX2, ACP1, ACP5, ADO, AGT, AHCY, AK2, AK4, AKR1B10, ALDH18A1, ALG5, ALG8, ANAPC1, APEH, AREG, ARL1, ASCL1, ASPN, ASRGL1, ASS1, ATIC, ATP5F1D,
ATP6V0B, ATP6V0E2, ATRAID, BHLHE41, BOP1, C3, CAD, CCL20, CCL8, CCNB1IP1, CD320, CDCP1, CDH1, CFB, CHGB, CHST15, CLNS1A, CLU, CMPK1, COASY, COL14A1, CPE, CRABP1, CSTB, CXCL1,
CXCL14, CYB5R1, DCTPP1, DDX21, DPH2, EDNRA, EIF2S3, EIF5A, ENOPH1, ENTR1, EPCAM, EREG, ESRP1, F12, FABP5, FAH, FAM162A, FAM216A, FGFR4, FHL1, FJX1, FLAD1, FLT3, GAL, GGCT,
GGT1, GNPDA1, GPC3, GPI, GPM6B, GSTM3, GTF2H4, GUCY1A1, HADH, HADHA, HDAC9, HLA-DQA1, HMGCS2, HSPD1, ICAM3, IDH3A, IFI27, IGF1, IL32, IMP4, IMPDH2, IRAK1, ITGB1BP1, ITPR3, JAM2,
L1CAM, LAPTM4B, LEF1, LGALS3BP, LRPPRC, LRRFIP1, LSM5, MAB21L2, MECOM, METTL8, MFAP5, MMP12, MRPL3, MRPS16, MRTO4, MSLN, MUC16, MXRA5, MYO1B, NAA10, NAAA, NDC1, NDUFA10, NDUFA7, NDUFS8,
NDUFV1, NME1, NOLC1, NOP16, NPAS2, NPDC1, NPM3, NPY1R, NRCAM, NSMF, OGN, OLFML2A, OXA1L, PABPC4, PAICS, PALLD, PCDH17, PDIA3, PDSS1, PEBP1, PGC, PGM1, PHLDA2, PI3, PLA2G2A,
PLAT, PLTP, PNO1, POLR2H, POLR2I, POLRMT, PPA1, PPIF, PRDX2, PRMT1, PRR7, PRSS3, PSMB10, PTDSS1, PUM3, PUS1, PUS7, PXMP2, PYCR1, QDPR, QTRT1, RBP1, REG1A, REG3A, RET,
RIPK2, RPIA, RSL1D1, RXYLT1, SAMM50, SCARB1, SCD, SCG2, SCG5, SCUBE2, SDF2L1, SEL1L3, SERPINE2, SERPINF1, SFRP4, SH3YL1, SLC12A7, SLC16A1, SLC22A5, SLC25A15, SLC25A32, SLC39A14, SLC39A4, SLC39A8, SLC5A6,
SORD, SOX9, SPARCL1, SPATS2L, SPCS1, SPINK2, SPON1, SRM, SRPRB, SRPX, SSR3, SST, STEAP1, STMN2, SUGCT, TCTN3, TFRC, TGFA, TIMCC, TIMM13, TIMM9, TMED10, TMED3, TMEM147, TMEM51,
TMEM97, TMX2, TPD52, TRMT1, TSPAN1, TSPAN3, TSPAN8, TTC19, UBE2G2, UCHL3, UTP14A, VWA8, WDR12, WDR3, WWC1, XPOT, ZBED2, ZFAND1, ZNF593

Down-regulated or lower (245):
ORAI3, CDC25C, CRISP3, SASH1, CKAP2, RGS2, GZMK, KAT6B, TUBB4B, TOP2A, CTDSP2, CD9, KLHDC2, APOD, CLC, ARL6IP1, RSRP1, AMIGO2, DCAF6, PIK3IP1, NPTX1, HOXB7, TLE4, STMN1, NCAPD2,
CSGALNACT1, TMT1A, RPS27L, PPP1R12A, HBP1, ZC3H4, KCTD9, KRT14, TUBA1A, MKI67, KIF20A, CX3CR1, AUH, KIF14, PBXIP1, POLR2A, LANCL2, JUP, TMSB15A, NLK, BASP1, TACC3, GLRX, HMMR, ROCK1,
KDM3B, LGR4, RB1CC1, RIN2, MNDA, MYBL1, TMPO, SPC25, TXNIP, KIF18A, ZHX2, HECA, CDCA3, ATP9A, PDCD4, CDC25B, CDK19, ANP32E, CEACAM6, NR1D2, NDC80, TROAP, DNAJB2, WDTC1, DLC1,
NCAPG, CDKN3, CENPF, PPM1D, SOS2, ID2, CDCA8, GTSE1, CD14, BRD8, BNIP3L, BAZ2B, SCGB2A2, PHLPP1, TPX2, MS4A3, CIT, MBNL2, AUTS2, CENPE, KEAP1, TMEM50A, PRC1, RAPGEF2, MKRN1,
LBH, CDK17, AQP3, PHIP, APOBEC3B, EFEMP1, MARF1, KDM3A, KIF15, CCNA2, KIF4A, DEPDC1, HMGB3, POLD4, TFAP2C, FZD2, TBL1X, MYO6, NEK7, CD55, CBLB, TOB1, BCLAF1, PMF1, TCF4,
S100A11, TGIF1, DEK, IRF2, HAS2, GNLY, PTTG1, BACH1, USP21, RBPMS, YKT6, BUB1, JUND, UBE2C, SAP30, AURKB, AURKA, VOPP1, ULK1, ZFAND6, VEZF1, GPSM2, KRT15, MAT2B, CREBBP,
FAXDC2, ZBTB16, NBR1, AKAP7, KIF23, ADI1, JCHAIN, ELANE, CST7, CCNB2, SIRT1, CDKN1B, FOXM1, PRG2, YPEL5, GTPBP8, CCNG2, TSC22D3, INSIG1, GZMH, LXN, UBE2S, CASC3, RAD21, EAPP,
NEK2, CHI3L1, HBD, PLK1, CDC20, TRMT5, PKM, EPS8, BTG1, NUSAP1, PNRC1, GNE, KIF11, NR4A2, TFPI, RACGAP1, SGK1, TMEM41B, GALC, IER2, ASPM, RASA1, SMC4, HOXC6, LPIN2,
TTK, CALCOCO1, NCOA2, DLGAP5, ARID4B, SLC38A2, PSRC1, PHF3, PRF1, TP63, HERPUD1, NARF, SRGN, PDE4D, FAM13B, IRS2, HOXB2, CCDC28A, ZBTB38, KRT5, ZFAND5, JARID2, CITED2, FOXO4, CDKN2C,
WNK1, TGFBR3, ID4, CHIC2, CCNF, TCN1, PEG10, SPAG5, DNAJB4, NOTCH2NLA, GABARAPL1, CKS2, SNX11, CEP55, C2CD5, S100A12, HMGB2, S100A8, MINK1, PINK1
